Organism: Homo sapiens
Source: Harmonizome dataset NIBR DRUG-seq U2OS MoA Box Gene Expression Profiles
Set type: drug perturbation
Association: gene-drug perturbation associations by differential expression of gene following drug perturbation
Measurement: gene expression by RNA-seq

Increased expression (2):
- USH1C (USH1 protein network component harmonin)
- RPL41 (ribosomal protein L41)

Decreased expression (1):
- RPL11 (ribosomal protein L11)

Gene set: BC-22-OI74_0.01uM
Dose=0.01uM, HhAntag, Hedgehog Signaling Inhibitors targeting SHH, SMO, IHH, DHH (Novartis, 9911630)
Link: https://pubchem.ncbi.nlm.nih.gov/compound/9911630
